Organism: Homo sapiens
Source: CM4AI KOLF21J CRISPRi Gene Perturbation Atlas, Harmonizome

Up-regulated genes (264):
A1CF, AANAT, ABO, ACTA1, ACVRL1, ADAM15, ADAT1, ADCY4, ADGRE3, ADGRG7, ADHFE1, ADIPOR2, AMY1C, ANGPTL3, ANKRD53, ANXA2R, ARHGEF5, ASAH1, ATG9A, ATP6V1G2, AWAT2, B3GNT8, BANP, BBX, BLTP3B,
C12orf42, C1orf35, C2CD4C, C8orf48, CCDC120, CCDC154, CCDC170, CCER2, CCNP, CD2BP2, CD53, CDC34, CDHR4, CDK11A, CEL, CEP295, CFAP299, CFAP61, CLDN9, COL20A1, COX14, CPLX4, CRELD2, CSNK2A2IP, CYGB,
CYP20A1, CYP26A1, DBX2, DEPDC1B, DLEC1, DNAAF1, DNAJC5G, DRD2, DRP2, DSG1, DSPP, EBF2, EDDM3B, EDN2, EEF1B2, EFCAB9, EGFL8, EPHB3, ETNPPL, ETV7, F13A1, F7, FABP1, FAM194C, FAM20A,
FAM86B2, FCER1G, FOSB, FOXJ1, FRMD7, GARS1, GCNT3, GCNT4, GDNF, GFY, GJB1, GLP2R, GLYATL1B, GMPPB, GNAT3, GNG5B, GPR149, GPRASP1, GPRASP3, GPRC6A, GRAP2, GREP1, GRHL2, GZMM, H3C13,
HCN2, HECTD3, HGD, HHEX, HINFP, HLA-DPB1, HOXA13, IER5L, IL18R1, IL2RB, IQCJ, ITGB3BP, KCNA2, KCNE2, KCNF1, KCNJ15, KCNK7, KCTD21, KL, KLHL34, KLK14, KLK4, LANCL3, LCNL1, LDHC,
LIFR, LMO2, LOC124903372, LOC730098, LPO, LRRC3, LRRIQ4, MCCD1, MEX3C, MFAP5, MISP3, MOBP, MOCS3, MRFAP1L1, MS4A15, MSMP, MST1R, MUC16, MVB12A, MYO16, MZB1, NACA, NANOS3, NDST4, NECTIN2,
NPNT, NRSN1, NTF4, ODAPH, OR2A1, OR52H1, OR56B1, OR9Q1, P2RY8, PABPC1L2A, PAX3, PCDH19, PCDHGB2, PDE6C, PEMT, PF4, PF4V1, PGA5, PHACTR3, PHETA1, PIP4P2, PITPNM2, PJA2, PKDREJ, PLA2G10,
PLCB4, PNMA6F, PODN, POLR3K, POMP, POSTN, POU2F3, PPP4R4, PRAM1, PRDM12, PSMD1, PTDSS1, PTPRR, PTX3, RAD51AP2, RAET1G, RAG1, RAPSN, RASGRF1, RBM4, RBP4, REX1BD, RFPL2, RHAG, RMDN3,
RORC, RPL7, RPP21, RPP25, RUFY4, S100A2, S100Z, SCARA5, SCART1, SCGB1A1, SCGB3A1, SEC14L3, SFPQ, SIM2, SLA2, SLC22A6, SLC31A2, SLC35G5, SLC47A2, SLC5A9, SLC68A1, SLC9A3, SLIT2, SLITRK1, SMIM38,
SMPD1, SNX31, SPACA9, SPAG6, SPINT1, STOML3, SYP, TAS2R5, TFPI, TIGIT, TMEM215, TMEM217, TMEM31, TMPRSS5, TNFAIP6, TOMM20L, TOP1MT, TOP6BL, TRIML2, TRPV3, TXLNG, UBE2T, UBXN10, UCN, UCP1,
UGT1A8, UPB1, UPK3B, VEGFC, VENTX, VSX1, WNT4, XPNPEP1, YPEL3, ZDHHC6, ZKSCAN1, ZNF157, ZNF541, ZNF98

Silenced gene: RNF121
